Gene list: Irinotecan (hydrochloride)_RPMI-7951
Species: Homo sapiens
Database: Harmonizome dataset Tahoe Therapeutics Tahoe 100M Perturbation Atlas
Description: Irinotecan (hydrochloride) perturbation in RPMI-7951 cell line (Tahoe Therapeutics)
Set type: drug perturbation
Association: gene-drug perturbation associations by differential expression of gene following drug perturbation
Measurement: gene expression by RNA-seq

Increased expression (100):
- MYH9 (myosin heavy chain 9)
- GBE1 (1,4-alpha-glucan branching enzyme 1)
- PGK1 (phosphoglycerate kinase 1)
- ANKRD11 (ankyrin repeat domain 11)
- GOLGA4 (golgin A4)
- HLA-B (major histocompatibility complex, class I, B)
- ZFAND3 (zinc finger AN1-type containing 3)
- PDE4D (phosphodiesterase 4D)
- ZNF292 (zinc finger protein 292)
- SNAP25 (synaptosome associated protein 25)
- NAMPT (nicotinamide phosphoribosyltransferase)
- EYA1 (EYA transcriptional coactivator and phosphatase 1)
- COL6A2 (collagen type VI alpha 2 chain)
- GARS1 (glycyl-tRNA synthetase 1)
- APOLD1 (apolipoprotein L domain containing 1)
- HNRNPU (heterogeneous nuclear ribonucleoprotein U)
- DSCAM (DS cell adhesion molecule)
- CALU (calumenin)
- FMNL2 (formin like 2)
- SRRM2 (serine/arginine repetitive matrix 2)
- ITGA5 (integrin subunit alpha 5)
- ESYT2 (extended synaptotagmin 2)
- OGT (O-linked N-acetylglucosamine (GlcNAc) transferase)
- PLEC (plectin)
- NCAM1 (neural cell adhesion molecule 1)
- PTK2 (protein tyrosine kinase 2)
- HNRNPA2B1 (heterogeneous nuclear ribonucleoprotein A2/B1)
- NAV2 (neuron navigator 2)
- DOCK5 (dedicator of cytokinesis 5)
- MCTP2 (multiple C2 and transmembrane domain containing 2)
- YEATS2 (YEATS domain containing 2)
- RPS6 (ribosomal protein S6)
- PRRC2C (proline rich coiled-coil 2C)
- SUPT5H (SPT5 homolog, DSIF elongation factor subunit)
- MACF1 (microtubule actin crosslinking factor 1)
- PNISR (PNN interacting serine and arginine rich protein)
- CALD1 (caldesmon 1)
- SETD5 (SET domain containing 5)
- PPP1R15A (protein phosphatase 1 regulatory subunit 15A)
- RB1CC1 (RB1 inducible coiled-coil 1)
- AGAP1 (ArfGAP with GTPase domain, ankyrin repeat and PH domain 1)
- B2M (beta-2-microglobulin)
- COL7A1 (collagen type VII alpha 1 chain)
- ATP13A3 (ATPase 13A3)
- TFPI2 (tissue factor pathway inhibitor 2)
- DDR2 (discoidin domain receptor tyrosine kinase 2)
- ZNF638 (zinc finger protein 638)
- VEGFA (vascular endothelial growth factor A)
- SMYD3 (SET and MYND domain containing 3)
- PPP2R2A (protein phosphatase 2 regulatory subunit Balpha)
- CDK19 (cyclin dependent kinase 19)
- NCKAP1 (NCK associated protein 1)
- UBR4 (ubiquitin protein ligase E3 component n-recognin 4)
- EEF1A1 (eukaryotic translation elongation factor 1 alpha 1)
- LUC7L3 (LUC7 like 3 pre-mRNA splicing factor)
- APP (amyloid beta precursor protein)
- HIF1A (hypoxia inducible factor 1 subunit alpha)
- RPS3 (ribosomal protein S3)
- CLIP4 (CAP-Gly domain containing linker protein family member 4)
- WAC (WW domain containing adaptor with coiled-coil)
- CEP250 (centrosomal protein 250)
- DIP2C (DIP2 acetate--CoA ligase C (putative))
- MAP2K1 (mitogen-activated protein kinase kinase 1)
- MMP2 (matrix metallopeptidase 2)
- LMNA (lamin A/C)
- MATR3 (matrin 3)
- SUCO (SUN domain containing ossification factor)
- AKAP9 (A-kinase anchoring protein 9)
- DSTN (destrin, actin depolymerizing factor)
- RPL4 (ribosomal protein L4)
- CAPZB (capping actin protein of muscle Z-line subunit beta)
- RPL37A (ribosomal protein L37a)
- CREB3L2 (cAMP responsive element binding protein 3 like 2)
- SLC6A6 (solute carrier family 6 member 6)
- LRRFIP1 (LRR binding FLII interacting protein 1)
- PALM2AKAP2 (PALM2 and AKAP2 fusion)
- HNRNPA3 (heterogeneous nuclear ribonucleoprotein A3)
- RPL13A (ribosomal protein L13a)
- SKAP2 (src kinase associated phosphoprotein 2)
- NBAS (NBAS subunit of NRZ tethering complex)
- RBM39 (RNA binding motif protein 39)
- COL6A1 (collagen type VI alpha 1 chain)
- NACA (nascent polypeptide associated complex subunit alpha)
- ELP2 (elongator acetyltransferase complex subunit 2)
- RPS12 (ribosomal protein S12)
- HIVEP2 (HIVEP zinc finger 2)
- MKLN1 (muskelin 1)
- GSK3B (glycogen synthase kinase 3 beta)
- FAM219A (family with sequence similarity 219 member A)
- MBD5 (methyl-CpG binding domain protein 5)
- FLNA (filamin A)
- ACTG1 (actin gamma 1)
- ZMIZ1 (zinc finger MIZ-type containing 1)
- TPM1 (tropomyosin 1)
- RBFOX2 (RNA binding fox-1 homolog 2)
- PTPRM (protein tyrosine phosphatase receptor type M)
- BBS9 (Bardet-Biedl syndrome 9)
- FNDC3A (fibronectin type III domain containing 3A)
- HNRNPA1 (heterogeneous nuclear ribonucleoprotein A1)
- RPL11 (ribosomal protein L11)

Decreased expression (100):
GAPDH, FN1, STC1, STAT1, VIM, NDRG1, FTL, ZFP36L1, PLOD2, CD44, IFI6, IFI16, MT2A, EIF2AK2, HSP90B1, CLIC4, PHLDA1, PARP14, FRMD4A, SP100, TIMP3, IFIT3, ANGPTL4, IFIH1, IQCJ-SCHIP1,
EGR1, ERRFI1, NRP1, COL1A2, MEF2A, SAMD9, IFI44, IER3, HSP90AA1, LDHA, MX1, PDIA3, INHBA, RYBP, RAB7A, EML5, SVIL, SLC39A14, FNDC3B, LOC102724023, IGFBP3, FTH1, MARCKS, EPAS1, VDAC1,
VCL, CDCP1, PLIN2, IFI44L, IFITM3, ANXA2, LOX, LGALS1, GLIS3, DDX60, PFN1, NAV1, SPRED2, PABPC1, CCNL1, CDH13, ABL2, RBMS3, FOSL1, UBA6, APCDD1L, MORF4L2, PLSCR1, CCDC88A, NCOA7,
TGFB1, SERPINE1, SLC2A3, OAS2, TIMP1, PMP22, JUN, ETS1, NABP1, TMEM158, DDX60L, STK17A, RIGI, GLS2, LPCAT2, EHD2, WWTR1, PPDPF, HMGA2, SAMD9L, MX2, DIAPH2, ZNF217, SHISA5, IFITM1
